Set: morphine 5288826 mouse GSE7762 sample 3492
Species: Mus musculus
Database: Enrichr library Drug Perturbations from GEO
Study: GSE7762
Set type: genes differentially expressed after treatment with a drug or compound
Resource: http://www.ncbi.nlm.nih.gov/geo/

Up-regulated or higher (272):
1200016E24RIK, 2210019G11Rik, 2700079J08Rik, 3000002C10Rik, 3110021A11Rik, 3930401B19Rik, 4930463O16Rik, 4930474N05Rik, 5330406M23Rik, A830039N20Rik, Abhd17a, Adam21, Adcy1, Adcy9, Adgrb1, Adgrb2, Adora1, AI314760, Aldoa, Amer2, Ap1b1, Apbb1, Apod, Apoe, Arhgap44,
Arpc3, Asb6, Atp6v0e2, Atp6v1a, Atp6v1g2, B3GNT1, Banf1, Basp1, Bbln, BC048546, BC094435, Bhlhe22, Brinp1, Btbd10, Cacnb3, Calm2, Camk1g, Camk2b, Camk2g, Camta2, Ccdc14, Ccl27al, Ccl27b, Ccn2, Cdc34,
Celsr3, Chchd6, Chgb, Cirbp, Ckb, Clk1, Clstn1, Col6a1, Cpe, Cry2, Crym, Csf2rb2, Cspg5, Cyth2, Ddx3x, Dgkz, Dkk3, Dnajb1, Dnajb5, Drc5, Dusp1, Dusp14, Dusp6, DXErtd242e, E430010N07Rik,
Edc4, Edf1, Eef1a1, Efhd2, Egr1, Eif2s3x, Eif3f, Enc1, Ensa, Epc2, Fam171b, Fbxo2, Fbxw7, Fkbp5, Fos, Fth1, Fzd2, Gapdh, Ggt7, Gm10269, Gm10709, Gm16374, Gm19439, GM20120, Gm2606,
Gm5805, Gm5859, Gm8225, Gm9648, Gna11, Grik5, Gsn, Gstm5, Haghl, Hes5, Hk1, Hnrnpul1, Hspa1a, Hspa1b, Igfals, Igfbp6, Iqschfp, Jdp2, Junb, Kcnmb4, Krt42, Lingo1, Lmo3, LOC100504949, LOC630855,
Lrrc58, Lrrfip1, Macroh2a2, Maged1, Mal2, Malat1, Map2, Mat2a, Mcemp1, Mcl1, Mef2c, Mertk, Mgll, Mgp, Mgst3, Mir124a-1hg, Mpped1, Mrtfa, Mt1, Mt2, Mybpc1, Myl9, Nab2, Napb, Nat8l,
Ndrg3, Ndufa6, Nlk, Nob1, Arc, Npdc1, Nptx1, Nptxr, Npy, Nr4a1, Nrgn, Nrn1, Olfm1, Opcml, Id3, Osbpl1a, Pabpn1, Pagr1a, Park7, Pcbp3, Pcsk1n, Per1, Pfkl, Pfkm, Pgm2l1,
Ccn3, Pmm1, Ppfia3, Ppia, Ppp1r18, Ppp2r5b, Prickle2, Prkar1b, Prkce, Ptgds, Ptk2b, Pxdn, Rabac1, Rabggta, Rap1gap2, Rbm3, Rell2, Rex1bd, Rgs14, Rhou, Rimbp2, Cck, Rnf208, Robo2, Rpl14,
Rpl17-ps10, Rpl32, Rpl35, Rpl37rt, Rplp1, Rprml, Rps19, Rps25, Rps29, Rsrp1, Rundc3a, Cabp1, Sbk1, Scn1b, Serpina1c, Serpini1, Sf3b1, Sgk1, Slc17a7, Slc2a1, Slc30a3, Slc38a2, Slc3a2, Sncb, Snph,
Sox6os, Spag4, Spns2, Sprr2a1, Spry2, Srsf5, Stab2, Stx1a, Sv2a, Sv2b, Syne1, Tagln3, Tcf4, Tcf7l2, Tcl1b3, Thy1, Tma7, Tmem132a, Tmem160, Tmem178, Tmem181b-ps, Tmem59l, Trp53i11, Tsc22d3, Tspoap1,
Ttc7b, Ttc9b, Ttyh1, Txn1, Ubb-ps, Uba52, Unc13a, Unc5a, Unc5d, Unc80, Uqcrc1, Usb1, Vim, Vip, Vxn, Wbp2, Wdfy2, Wfikkn1, Wfs1, Wipf3, Zbtb16, Zmym1

Down-regulated or lower (328):
1200007C13Rik 1700034G24Rik 2010204K13Rik 2310022B05Rik 6030403N03Rik 9930031P18Rik Adcy5 Adora2a Afg1l Ahi1 Alcam Amd1 Ank Ankrd63 Anp32b Hap1 Aplp1 App Arl3 Armcx2 Arpp19 Arxes2 Asic4 Aspa Atoh8
Atp2a2 Atp2b1 Atp5f1b Atp5mk AU015791 Baiap3 BC023829 Bcas1 Bcl11b Bex1 Bex2 Bex3 Bsg C030011L09Rik C030034E14Rik C430002N11Rik C78339 Ca11 Ca2 Cachd1 Hpca Cacng3 Calr Ccar2 Ccdc13
Cd81 Cdh2 Cep20 Cept1 Chchd10 Chst1 Chtf8 Chtop Cldn12 Clic4 Clptm1l Cnih2 Cnr1 Cox6b1 Coxfa4 Cst3 Cstf2t Ctxn1 Cyp46a1 D3Ertd258e Dars2 Dclk3 Ddn Dennd5a Dgki
Dhx40 Dnajb2 Drd1 Drd2 Dusp26 Dzank1 Edar Eef1g Eeig2 Eif4a2 Eif5a Elmod1 Enoph1 Erg28 Ermn Ero1a Farp1 Fat3 Fkbp1a Fnbp1l Foxo1 Foxp1 G3bp2 Gabra4 Gabrd
Gal Gja1 Gm10335 Gm13363 GM19420 GM20253 Gm5526 Gnal Gnb2 Gnb5 Gng7 Gnmt Golga7 Gpr155 Gpr6 Gpr88 Gprasp1 Gprasp2 Gpx1 Grm1 Gsdmcl-ps Gstp1 Gucy1a1 H2ac18 H2bc13
H2bc4 H3f3b Hba-a2 Hbb-b1 Hdc Hsd3b3 Hsp90ab1 Hsp90b1 Hspa5 Hspd1 Htr2c Id4 Ido1 Imp4 Itih3 Ivns1abp Jcad Josd2 Kantr Kbtbd7 Kcnab1 Kcnj10 Kctd16 Kctd17 Klhl13
Klhl7 Klhl9 Laptm4a Lgmn Lmbr1l Lmo2 LOC100044627 LOC100503721 LOC100504952 Lonrf1 Lpl Lrrc19 Lsm14b Lzts3 Magee1 Man1a Manf Mapk15 Mboat2 Mettl9 Mid1ip1 Minar2 Morf4l1 Morf4l1-ps1 Mrfap1
Mrpl16 Psap Mtrfr Myl6 Myo18a Nap1l2 Nap1l3 Nap1l5 Ncdn Nckap1 Ndfip1 Ndn Ndrg2 Ndufa1 Ndufa13 Neto1 Nexn Ngef Nkiras1 Nnat Cnp Sf1 Ntsr2 Nudc Oaz1
Olig1 Olig2 Osbpl8 P2ry12 P2ry13 Paip2 Pcbd1 Pcdhga10 Pcp4 Pde10a Pde1b Pde2a Pde7b Pdia3 Pdp1 Penk Pgrmc1 Phlpp1 Picalm Plekhb1 Plp1 Plppr4 Pltp Pnck Pnma8a
Pnma8b Pnp Polr2k Ppm1b Ppp1r1b Ppp2r1a Prkch Prmt2 Prr18 Cap1 Psme3ip1 Ptch2 Ptma Qdpr Rac1 Rap1a Rarb Rasgef1b Rasl10b Resp18 Retreg1 Rftn1 Rgs10 Rgs4 Rgs9
Rhob Ric8b Rnf145 Rpl10 Rpl10a Rpl22l1 Rpl23 Rpl27a Rpl28 Rpl39-ps1 Rpl4 Rps15 Rps26 Rps3a1 Rps6-ps4 Rxrg S100a16 Scg5 Scn3b Sec11c Selenop Serpine2 Sesn3 Sgpp2 Sh3gl3
Slc25a14 Slc25a40 Slc35d3 Snx3 Sox2ot St8sia3 Stip1 Stmn4 Strn Stx16 Syndig1l Tcp1 Tgfa Timm23 Timp2 Tmcc2 Tmcc3 Tmem130 Tmem158 Tmem278 Tmem47 Tns3 Tprkb Tram1l1 Trf
Tspan7 Tspyl4 Tspyl5 Ttr Tuba1a Tuba1b Tuba4a Tubb2b Tubb4a Tusc2 Ubl3 Ugt8a Unk Vat1l Vbp1 Vsnl1 Vstm2a Vti1b Xbp1 Ywhae Ywhaq Ywhaz Zcchc12 Zcchc18 Zdbf2
Zfp35 Zfp575 Zic1
